AURKA knockdown 96h HA1E
Homo sapiens, Enrichr library L1000 Kinase and GPCR Perturbations

Set type: genes differentially expressed after knockdown, knockout, mutation or overexpression of the named gene
Resource: https://clue.io/

Up-regulated or higher (300):
SAP130, ACVR1B, ZNF460, RAB3GAP2, CIITA, PLCB2, RALGPS1, OR7A10, SMIM14, HRH3, ABL2, NUDT7, MYO7B, ATP9A, CCDC144A, OR7A17, TRPC2, PHLDB1, PAK1, ZC4H2, HCRT, MLNR, DISC1, MKS1, SIRT6,
WHR1, IFNA7, CYP2R1, RGS6, SP1, KRT35, HS3ST3B1, COQ8B, MAP3K13, MC2R, DDR1-DT, CTAGE1, NPHP4, TMEM94, SEC63, JAK3, PTCH2, MGRN1, CAMSAP1, PHF3, DMC1, RAB3GAP1, TAAR2, KDM4A, ZCCHC14,
WDR59, CLEC16A, SACK1E, ERC1, FAM215A, LHCGR, IGHG1, DBF4B, KRT85, ADCYAP1R1, RIBC2, RGS14, KCNA2, ZNF804A, TEDC2, VDR, FAM86C1P, LOC257152, CFAP46, B3GALT5, GPR6, RIN3, PHF21A, BAZ2B, INTS3,
OR7C1, BRAF, MAST2, LAMA1, AGPAT4, PTH, WNK1, OR7E19P, ADPRH, SPPL2B, LINC01711, CEP290, DENND6B, ADGRG3, GNAT3, RTF1, TRMT9B, HNF4G, RARA, MAK, ADAMTS6, FPR2, MAP2K5, RPA4, CCDC82,
ZNF609, SNX29P2, COQ8A, GNRH1, FOXN1, NCOR2, LFNG, PYGO1, GON4L, DDAH1, SLC22A13, IFNA2, ESR2, SLC6A5, BRD3OS, DKFZP434C153, MGAT3, ZNF205-AS1, PPIL6, C22orf46P, FLJ13224, ZNF814, FOXE3, CELF1, LOC282997,
NR6A1, ZNF254, IMPG1, PPARD, EEF2KMT, GHR, PPP5C, ZBTB43, GML, ADARB2, DAPK2, GDF9, AKIRIN2-AS1, LRRC23, URB1, SIRT5, KRT75, LOC100287483, KCNK13, LINC03124, NSD3, AMHR2, PSMD2, TLR6, G6PC2,
RIMS2, VPS13D, FAM90A1, CEP164, LRCH1, CHAF1A, RAD51AP1, AMH, CNNM2, PCNX2, HLA-DOA, TRAK2, MAFB, LOC730227, SNX29, FSTL4, RLBP1, IFNA21, TBC1D22A, ZNF8, EGF, DKFZP547G183, MTMR10, RRH, OR2J2,
DTX2P1-UPK3BP1-PMS2P11, FAM76A, DIAPH3, SYT12, NUP214, NFRKB, MAPK8, CXCR1, PLA2G6, PCYT1A, ZBTB7A, LOC647070, VEZT, TLN2, PPARA, C2CD2, SOX30, RAD52, CLCN6, ERC2-IT1, CFAP74, EDA, PTPRJ, CHAT, HYDIN,
DRD2, PTGER1, GSTCD, SMOX, OR10H2, NPRL3, TLR4, ZNF586, KLHL35, GARNL3, RAB7A, CCDC33, ALK, DNASE2B, RXFP3, GRIN2B, GNAO1, GP6, CDS1, OR1F2P, ADAM30, UBE2B, HPS1, ZC3H7B, TAS2R13,
MYCNOS, EEA1, NBR2, SNTG2, GRM8, AFF3, HES2, CFAP43, RGS3, NPAP1, OR1G1, IMPG2, PTEN, OTOF, HCG9, ACO2, GRM1, CEBPA, CEACAM3, FBXO38, PRKAR1B, IL19, HTR4, TTC23, GPR75,
PRDM16, LRRC3, SHANK2, NEURL1, SESN1, KIF17, RNF185, WIF1, UNC5C, ERICH1, GRIK5, SLC6A2, NPAT, EML3, XCR1, TAAR3P, SLC24A1, CAMKMT, PIWIL2, LUZP2, SLC6A9, CFAP44, LOC100507424, SLCO1A2, KIDINS220,
ESS2, STRN, CABP5, TCF20, KRT84, HBQ1, GPATCH4, QTGAL, ESRRB, ERBB3, FAM182B, APBB3, BMP3, ASCL2, LCT, GTPBP1, SYNJ2, SMPDL3B, XPNPEP1, PPY2P, THRA, LILRA5, DOT1L, SMR3A, DIAPH2-AS1

Down-regulated or lower (300):
A4GALT, ABCB6, ACSM1, ADGRF1, ADRA1A, AHSA1, AIMP2, AKAP4, AKAP8L, AKT3, ALDOAP2, AMELY, AOC4P, APBA1, APEH, APTX, ARHGAP33, ARHGEF1, ARHGEF11, ARL4D, ARSD, ATP6V1D, AURKA, AVPR1A, B3GNT4,
BBS7, BNIP3, BORCS6, BRIX1, BTD, BTK, C10orf88, C11ORF48, C13ORF41, C1QBP, CAAP1, CACYBP, CCDC7, CCDC85B, CCN1, CCNL1, CCT5, CD44, CEBPE, CEMP1, CEP162, CGGBP1, CHRD, CIDEB, CLCN1,
CLDN9, CMKLR1, CNOT9, CNPY4, COL19A1, COPS6, COPS7B, CRYBB2P1, CSTF1, CUTC, CYCS, CYP2A13, CYP2U1, CYP3A4, CYREN, CYRIB, DCAF15, DCAF8, DCAKD, DDOST, DDX47, DDX56, DMRT1, DNAJB12, DNAJC8,
DNM2, DRICH1, DYRK1B, EIF2S1, ELAC1, ELAVL3, ELP6, EMC9, ENOPH1, EPHA1, EPO, EXD2, EXOSC7, EXTL1, EXTL3, F10, FABP2, FAM149B1, FCN2, FGF18, FGF23, FH, FLT3LG, FOXC2, FSTL1,
GDNF, GID8, GJA9, GNAS, GNL3LP1, GOLGA2P5, GOSR2, GPR45, GRIP2, GSK3A, GTF2A2, GUCY2D, GVINP1, H1-6, H2AP, H2BC14, H2BC3, H4C13, HABP4, HACD3, HEXA, HGC6.3, HIF1A, HOXA4, HOXB3,
HTR6, HUNK, ID2B, IFNA6, IGFBP7, IGHV5-78, IKZF2, INCENP, ING1, INO80D, INSL6, INTS12, IQCC, ITGB1BP1, KCNQ4, KDM4D, KDSR, KHK, KIF1C, KIF25, KIF25-AS1, KRI1, KSR1, L2HGDH, LHX5,
LOC100129250, LOC100294145, LOC100507164, LOXL2, LPAL2, LRAT, MADCAM1, MAP4K2, MAP7D3, MBL1P, MDFI, MLL4, MMP25, MOGS, MORC3, MRM3, MRPS11, MRPS12, MRPS22, MTERF1, MYF5, MYL10, NCKIPSD, NDUFAF5, NECTIN1,
NEUROG3, NF2, NGDN, NMT1, NOL10, NOP56, NPPA, NPTXR, NRF1, NUP88, NVL, OGFR, OR3A2, OSBPL7, OSTM1, OTUD7B, PAK4, PAX2, PBOV1, PCDHA2, PCDHA5, PDHB, PDIA4, PDX1, PDZD7,
PFN1, PHF2, PHF8, PIGO, PLAA, PLCH1, PNN, POLB, POLR2H, POLR3F, POP4, POPDC3, PPAN, PPIEL, PPP1R37, PRAMEF11, PREX2, PRKAA2, PRKACG, PRODH2, PRSS53, PSMA2, PSMA5, PSMC1, PSMD11,
PSMD6, PSPN, PTGER3, QRSL1, QTMAN, RBM17, RBM34, RDH11, RECQL4, REM1, RFTN1, RND1, RND3, RORB, RPL19, RPL23A, RPL30, RPL39, RPL7, RPLP0, RPLP1, RPS13, RPS15, RPS15A, RPS18,
RPS27, RPS6, RPSA, SARS2, SCNN1G, SENP3, SHCBP1L, SIGLEC8, SIX5, SLC1A6, SLC28A1, SMARCD2, SNAPC3, SNX3, SOX15, SRRT, STUM, SURF1, SUZ12, TBC1D8, TBCE, TBX6, TCL6, TEAD4, TEX13A,
TMEM121, TMEM51, TMSB10, TNFSF12, TOP3A, TOR1AIP1, TRGV5, TRIB3, TSPAN2, TSR1, TUSC2, UBA3, USP16, WDCP, WNT16, WWTR1, ZBTB14, ZDHHC6, ZFP30, ZKSCAN5, ZNF280A, ZNF280B, ZNF35, ZNF443, ZNF646
